ChIP-seq For H3K27ac In HdhQ150 Vs WT Genes Down-Regulated In GSE140117
Homo sapiens, Enrichr library HDSigDB Human 2021

Study: GSE140117
Set type: gene signatures collected for Huntington's disease research
Resource: https://www.hdinhd.org/

Genes (26):
- ADAMTSL2 (ADAMTS like 2)
- PPHLN1 (periphilin 1)
- TMEM131L (transmembrane 131 like)
- NDN (necdin, MAGE family member)
- CDK5RAP1 (CDK5RAP1 mitochondrial tRNA methylthiotransferase)
- KCNJ11 (potassium inwardly rectifying channel subfamily J member 11)
- ZBTB16 (zinc finger and BTB domain containing 16)
- NFE2L1 (NFE2 like bZIP transcription factor 1)
- MPPED1 (metallophosphoesterase domain containing 1)
- DCAF7 (DDB1 and CUL4 associated factor 7)
- FDPS (farnesyl diphosphate synthase)
- ANKRD33B (ankyrin repeat domain 33B)
- TBC1D22A (TBC1 domain family member 22A)
- JPH3 (junctophilin 3)
- NTRK3 (neurotrophic receptor tyrosine kinase 3)
- SFRP1 (secreted frizzled related protein 1)
- POP5 (POP5 ribonuclease P/MRP subunit)
- FGF14 (fibroblast growth factor 14)
- ANKRD35 (ankyrin repeat domain 35)
- MYD88 (MYD88 innate immune signal transduction adaptor)
- HEPH (hephaestin)
- NEUROD2 (neuronal differentiation 2)
- DLGAP2 (DLG associated protein 2)
- IFIH1 (interferon induced with helicase C domain 1)
- PROM2 (prominin 2)
- COX14 (cytochrome c oxidase assembly factor COX14)
